Organism: Homo sapiens
Source: Enrichr library LINCS L1000 Chem Pert
Set type: genes differentially expressed after treatment with a drug or compound
Resource: https://clue.io/

Up-regulated or higher (124):
ABR ADCYAP1 ADH5 AICDA AKAP13 AKAP8L ALDH1A3 ANGEL2 ANKRD36BP2 AP1S1 AP2S1 APBB2 APOC4 APOE APPBP2 APRT ASCL1 ASGR2 ATN1 ATP2B2 ATXN2L AURKA AURKB BABAM2 BAX
BCL7C BMERB1 C1orf54 CA4 CALD1 CARMIL1 CCND1 CCND2 CCR1 CD4 CD84 CDC45 CDKL3 CEACAM1 CENPN CFH CLEC16A CLOCK CNOT3 CNOT8 COL1A1 COL4A3 COPS8 CRCT1 DCLK1
DENND5B DHTKD1 DICER1 DKFZP434A062 DPM2 EI24 EPOR FAIM GHR GM2A GNAQ GTF2H3 GZMH HDAC6 HES1 HIGD1B HSPH1 IDUA IFI44L IFT81 IGHM IL1RN IL22RA1 INKA2 ISYNA1
ITIH3 JMJD7 KCNK1 KIF2A KIF5B LAMP2 LAP3 LILRB3 LINC00588 MAPKAPK2 MEAK7 MSX1 NFIB NIBAN1 NPHS1 NPHS2 NPTN NPTX1 NR0B1 NR0B2 NRXN2 ODR4 P4HA2 PDK3 PHGDH
PNP PTGES PTPN21 RAB11B RAD50 RSU1 SHTN1 SMC1A SZRD1 TAF1A TAF4 TCP11L1 TGFB2 THRA TMEM97 UBE2C XK ZNF512B ZNF821 ZNF83 ZNF862 ZNF91 ZWILCH ZXDC

Down-regulated or lower (76):
- ACSBG1 (acyl-CoA synthetase bubblegum family member 1)
- AFF1 (ALF transcription elongation factor 1)
- ALOX5AP (arachidonate 5-lipoxygenase activating protein)
- AP1M2 (adaptor related protein complex 1 subunit mu 2)
- AP2S1 (adaptor related protein complex 2 subunit sigma 1)
- APBB2 (amyloid beta precursor protein binding family B member 2)
- ARID4B (AT-rich interaction domain 4B)
- ASB4 (ankyrin repeat and SOCS box containing 4)
- ASMT (acetylserotonin O-methyltransferase)
- ATF1 (activating transcription factor 1)
- ATG9A (autophagy related 9A)
- ATP6V0E1 (ATPase H+ transporting V0 subunit e1)
- B3GALT1 (beta-1,3-galactosyltransferase 1)
- BFAR (bifunctional apoptosis regulator)
- BGN (biglycan)
- BMP7 (bone morphogenetic protein 7)
- C2 (complement C2)
- CADM4 (cell adhesion molecule 4)
- CAMK1G (calcium/calmodulin dependent protein kinase IG)
- CASP3 (caspase 3)
- CCHCR1 (coiled-coil alpha-helical rod protein 1)
- CCL5 (C-C motif chemokine ligand 5)
- CD6 (CD6 molecule)
- CDK5RAP3 (CDK5 regulatory subunit associated protein 3)
- CENPM (centromere protein M)
- CHMP1B (charged multivesicular body protein 1B)
- CISD1 (CDGSH iron sulfur domain 1)
- CLDN7 (claudin 7)
- CNPY2 (canopy FGF signaling regulator 2)
- COPB2 (coat protein complex I subunit beta 2)
- CREB3L1 (cAMP responsive element binding protein 3 like 1)
- DIPK2B (divergent protein kinase domain 2B)
- DMAC2L (distal membrane arm assembly component 2 like)
- DOC2B (double C2 domain beta)
- DRAM1 (DNA damage regulated autophagy modulator 1)
- DUSP3 (dual specificity phosphatase 3)
- ELOC (elongin C)
- EMC7 (ER membrane protein complex subunit 7)
- ESRRG (estrogen related receptor gamma)
- FAT1 (FAT atypical cadherin 1)
- FDFT1 (farnesyl-diphosphate farnesyltransferase 1)
- FERMT2 (FERM domain containing kindlin 2)
- FOXG1 (forkhead box G1)
- GABRP (gamma-aminobutyric acid type A receptor subunit pi)
- GABRR2 (gamma-aminobutyric acid type A receptor subunit rho2)
- GATA1 (GATA binding protein 1)
- GORASP2 (golgi reassembly stacking protein 2)
- GPR161 (G protein-coupled receptor 161)
- GUF1 (GTP binding elongation factor GUF1)
- HFE (homeostatic iron regulator)
- HLA-DMA (major histocompatibility complex, class II, DM alpha)
- HNRNPH3 (heterogeneous nuclear ribonucleoprotein H3)
- HSPB1 (heat shock protein family B (small) member 1)
- IFNA2 (interferon alpha 2)
- ILK (integrin linked kinase)
- JMJD6 (jumonji domain containing 6, arginine demethylase and lysine hydroxylase)
- KRT8P12 (keratin 8 pseudogene 12)
- LINC00574 (long independently transcribed non-coding RNA 574)
- LPGAT1 (lysophosphatidylglycerol acyltransferase 1)
- NOS3 (nitric oxide synthase 3)
- NPRL2 (NPR2 like, GATOR1 complex subunit)
- NRAS (NRAS proto-oncogene, GTPase)
- NUP133 (nucleoporin 133)
- NUP214 (nucleoporin 214)
- PCM1 (pericentriolar material 1)
- PHKB (phosphorylase kinase regulatory subunit beta)
- POP4 (POP4 ribonuclease P/MRP subunit)
- RFX5 (regulatory factor X5)
- RPL39L (ribosomal protein L39 like)
- RUVBL1 (RuvB like AAA ATPase 1)
- SCRN1 (secernin 1)
- SH3BP5 (SH3 domain binding protein 5)
- ST8SIA2 (ST8 alpha-N-acetyl-neuraminide alpha-2,8-sialyltransferase 2)
- TOX4 (TOX high mobility group box family member 4)
- TRAPPC6A (trafficking protein particle complex subunit 6A)
- USP14 (ubiquitin specific peptidase 14)

Gene set: CPC006 PC3 6H-tg101348-11.1
